Gene set: NPM1
Species: Homo sapiens
Database: Harmonizome dataset LINCS L1000 CMAP CRISPR Knockout Consensus Signatures
Description: nucleophosmin (nucleolar phosphoprotein B23, numatrin). This gene encodes a phosphoprotein which moves between the nucleus and the cytoplasm. The gene product is thought to be involved in several processes including regulation of the ARF/p53 pathway. A number of genes are fusion partners have been characterized, in particular the anaplastic lymphoma kinase gene on chromosome 2. Mutations in this gene are associated with acute myeloid leukemia. More than a dozen pseudogenes of this gene have been identified. Alternative splicing results in multiple transcript variants.[provided by RefSeq, Nov 2009] (NCBI Entrez Gene Database, 4869)
Link: https://ncbi.nlm.nih.gov/gene/4869
Set type: gene perturbation
Association: gene-gene associations by differential expression of gene A following perturbation of gene B
Measurement: gene expression by L1000 assay

Increased expression (249):
S100A8 LTF TACSTD2 SERPINA1 KRT7 S100A9 CSTA ALCAM KRT23 SCGB2A2 S100P ADI1 TCN1 IKBKE DKK1 S100A12 KRT6A SCGB2A1 TRIM29 UPK1B MS4A3 SCGB1D2 ALDH1A1 FXYD3 IKZF1
FGF13 CLU SERPINB5 RGCC MNAT1 C3 KRT18 MT1G CAV2 KRT5 CD55 GABRP ALOX5 MPO ELANE AMIGO2 SH3YL1 MAGEA3 TGFBI MT1H XIC NPY1R NTS GPRC5A C4BPA
CRISP3 CD163 HSPA1A KRT15 SCGB1A1 KRT17 CYP4F3 C1QB BASP1 MT1HL1 TNFSF10 MT1X PAK1 GUCY2C RND3 CYP4B1 KRT6B PRAME UCP2 AKR1C2 CD59 ADM ZBED2 SGK1 ZNF395
GAD1 SLPI DST RUNX1 CMAHP APOC1 SIK1 SCD5 ENTPD3 QPCT HGF AKR1C1 DMD TOB1 TIMM9 TRPS1 CSRP3 CEACAM6 PRG2 ELF5 RNASE2 COL4A5 TPBG GOLGA8A TPD52L1
PLK2 DSG3 AHSP VLDLR SPRR1B MPZL2 SEC14L1 SLC6A14 AQP3 GRHPR CP CTSH PIP5K1B FZD10 LRP4 LEF1 MAL SLC19A2 IRAG2 MAGEA12 SALL1 RNASE3 COL15A1 PIP EHD3
IRS1 ABHD4 STXBP6 WIF1 MKNK2 AOX1 GLUL COBL GSTA1 SERPING1 LMO2 MT1E CYP1A2 CD53 CNIH1 CHPT1 TXNL4B PSPC1 PHLDA1 ARHGDIB MT2A HLA-DOB ZMYM2 TP63 MBD2
MMP7 CANX FOXG1 SCEL GPX2 SLC2A10 PLPP2 C1QA MAN2A1 ITPRID2 LYZ HHEX SLC30A1 NID1 SLC24A3 RPS17 SLC47A1 ADAM19 MARCO TMEM100 SPOCK1 FMO3 CXCL5 AADAC RGS13
SAP30 KANK1 CA2 PSCA S100A11 IRAK3 HSD11B1 HS3ST3A1 CCND2 NFAT5 SLCO1B3 EPS8 CAST ITK MBOAT2 KRT13 BAZ1A CCL18 PCDH9 FBN2 NME4 SERPINB3 RAPGEF5 CD9 PERP
AZU1 SPRR3 CLDN10 TSPAN13 LECT2 SAA4 HMG20B DENND2D SDC1 LDLRAD4 PAWR PBX1 DNAJC6 CDK14 PDGFC MYOF MNDA DRC9 ARNT2 MAN1A1 BHMT CLCA2 RSRP1 MT1F BDNF
ELF1 FAS IRS2 MYDGF GRIA2 MS4A1 GRN CASP2 H2BC5 ENTPD1 COMT EDN3 BPI MEF2C CFHR2 PDK4 MS4A4A FBL HCLS1 ETV5 ALOX5AP CXCL9 HBD BCL6

Decreased expression (250):
NFKBIE, ASS1, IFI6, PPP1R13B, COLEC12, COMP, GUCY1A1, SFRP4, ISG15, IFI44L, ACOT9, DEGS1, HERC5, IFIT1, PLA2G2A, CHKB, NVL, IFI44, SUPV3L1, IFITM1, SIRT3, REG1A, PRR7, AMDHD2, MLF1,
GSTM3, SCG5, SST, TMEM106C, ETFB, FAM117A, BST2, ELN, IFITM3, JUND, THBS1, GLO1, KDELR3, PDE9A, RNASE1, LAMP3, ATF3, LGALS1, STK10, GPR183, IFITM2, GOLM1, CASP10, MXRA7, LPCAT1,
ENPP1, PRKAR2B, PCSK1N, PRUNE2, LOX, THBS4, DDX60, TUBB2A, CDKN2C, FAM30A, IL13RA2, MX1, PRDX4, BCAT2, TARP, AKR7A3, COL9A3, DNAJC12, PDZK1IP1, ANK2, DENND5A, IMPA2, GNG11, KCNN2, MDK,
SRC, MMD, PIGB, TIMM22, HOXB13, POGLUT2, TBC1D16, RNF144A, REG3A, OASL, LCP1, CD83, LRRC15, PTGER4, SLC16A6, PDGFRL, NBL1, STMN2, PEG3, TGFB1, OLFM1, RSAD2, DUSP8, AOC1, GAL,
LGALS2, RELB, TTC38, HERC6, CTSK, ZFPM2, BLTP2, MGAT4B, RIGI, TTC39A, PTP4A3, MX2, ID4, HSD11B2, POLR2L, CLCA1, MCTP1, ITPKA, REG1B, EGR2, IFI35, TTLL1, COL6A2, TUBB2B, PGGHG,
CHST12, SPATA20, PCOLCE, NSMF, TNFRSF1B, FLNB, AKR7A2, KIF1B, SI, CRLF1, BARX1, SYNPO, MB, ADARB1, PITX3, NUPR1, PLGRKT, PNMA1, LAMP5, PHACTR1, ARPC1A, APLP2, TIMP3, MEN1, LY6E,
MAPKAPK5, ID1, KLF2, PPP1R1A, CEBPG, FAM171A1, CCL4, FCGBP, MMP3, CLEC3B, ODC1, COQ8A, MRPS18A, LTB, CLDN3, TWIST1, CPE, DHDDS, MAPT, WLS, EEF1A2, DNMT3B, FHL1, ABHD6, NSG1,
L1CAM, SLC38A1, IRF7, SLC4A4, NDFIP1, ZNF423, SLC50A1, TNNT1, FXYD6, CDH11, LYN, ADIRF, PGAM1, IL10RB, MATN2, YIPF5, FAF2, SIGIRR, CCN3, TSPAN4, SLC7A11, INPP5A, UCHL1, CRYAB, CCL5,
IGFBP4, HOXC4, REEP1, GUCY1B1, AK1, SMPD1, ISYNA1, OAZ3, IL11RA, UNC13B, ARMCX5, MARCHF2, ARRB1, GLS, PJA1, MALL, PDGFD, DDR2, HPCAL1, TFF1, COL16A1, CTSZ, IRX5, CDH16, NDUFS8,
RIMS3, CDR2L, ZNF165, TLCD3A, COL6A1, PCYOX1L, LRP3, LDOC1, CACNA2D2, ARPC1B, BPHL, INSM1, KLK1, ECHDC3, DHCR24, ADAMTS2, NAGLU, SPON2, FIS1, TCEAL2, SLC6A8, F2RL1, SPINK1, ANGPTL2, CALY
